BRD-K61924932
Homo sapiens, Harmonizome dataset LINCS L1000 CMAP Chemical Perturbation Consensus Signatures

Set type: small molecule perturbation
Association: gene-small molecule associations by differential expression of gene following small molecule perturbation
Measurement: gene expression by L1000 assay

Increased expression (372):
RPS23, TNFAIP1, RPS18, RPL7A, RPL23A, RPL41, CRTC1, YIF1B, RPLP0, PLXNA3, TDP1, MTHFSD, RPL31, RPL30, RPS10, MBTPS1, PCDHA5, PLCB2, ELK4, LMO1, RPL32, TYRO3, FAM20B, MSL3, RPS15A,
RPL39, PSKH1, TRAPPC10, RPLP1, CIDEC, GDPD2, CELP, CCDC134, FAM222B, DTX3, PIP4K2B, TET3, FEZ2, C6orf47, CLPS, TREML2, CHST3, RPL21, DNASE1, CTRL, PSMD7, NKX2-1, INS, PAPPA, ABI2,
DST, DIO3, UPK1B, RPS14, NOX5, CPA1, NOS2, PNLIPRP1, TAF6L, PAIP2B, GPR173, APOA4, SMAD6, MDFIC, SLC9A5, CENPO, MACROH2A2, RPS15, SMARCC1, TGM2, TCF3, INSRR, ATF7IP2, SCMH1, PRKD3,
FAM168B, LIG3, ITSN1, RPS4X, FANCE, LIPE, PACS2, DENND4B, ABCA6, VIL1, MYO1D, TMEM164, MTNAP1, SEPTIN8, JPT2, TBC1D22A, ZNF839, MALL, ANGEL1, IL18BP, SLC5A2, MELTF, CEP63, RPS13, STX2,
ATAD2B, IGFLR1, SYT5, PDIA2, DKKL1, CUZD1, GPD1, ZBTB7B, GUCA1B, R3HDM2, TBKBP1, COG4, PEX2, SLC35C1, MTR, MYO19, AMH, ENPP2, ROM1, KDELR3, ATAT1, PPP6R2, OR7A10, POGK, NFKBIL1,
GPR161, CLEC16A, RPS24, PGAP1, AQP7, ALOX15, SIK2, FIRRM, PRDM4, SETD1A, BCL2L2, PNLIPRP2, PDIA5, SLC6A7, OR3A3, PLTP, WNT10B, NAAA, SLC25A28, MAPK14, PBX2P1, PLEKHJ1, HADHA, PCDHB3, LPCAT3,
SLC26A2, PLIN1, CCL13, PITX3, PCDHA9, PRMT7, MRTFB, BTNL3, MC1R, RAB35, TRAM2, TESK1, CYB5R2, TACO1, RAPGEFL1, STRA6, CEP55, GPR107, PTPN21, CLBA1, GALT, RPL9, TCF25, SENP3, SYNE2,
PTH, MAP6D1, IGFALS, EHBP1, PCDHB13, SLC18A3, USP6NL, SYNRG, SLC10A3, MBL1P, RAB21, B4GALT4, MMP2, METTL13, FASTK, HLA-DOA, BLTP2, ZNF106, UNC119B, ACACB, MPPED1, SLC29A1, SSH1, MTMR1, CCL22,
PPP1R1A, RPL6, RPS2, CBX6, RBM34, CNMD, CRHR1, NHLH1, CDC42BPB, TSPYL4, ZNF672, FCN3, SLC25A40, EPB41L4B, KLK12, OR1G1, PAFAH1B1, CHPF2, C3orf36, BEGAIN, ZKSCAN3, SLC7A6, RPL37A, FAM149B1, ITPKB,
PREB, ELN, TMEM156, NOS3, LANCL2, KHSRP, ZNF609, TCEA2, REV1, ZC3H14, SLC6A2, NAT2, SHANK1, AGGF1, PHKB, RGS6, CYP4F12, CEACAM4, B9D2, MYO1E, PAX9, SAMD4B, ECE2, NIN, SCARA3,
ZNF276, ERC2, GYG2, MLYCD, INF2, CTRB2, MPDZ, ARAP2, CTF1, CUL7, GRHPR, PCDHGA9, APLP1, GOSR1, PSME3IP1, OPRK1, VOPP1, MYO7A, RTF1, DDX23, GJC2, RETSAT, CLCN2, PLEKHH3, KRTAP5-9,
KLK14, NEMF, AANAT, RORC, TRPC4AP, CDK5R1, TRIM27, DOCK1, IGFBP2, MYL7, NF1, SLC18A2, STAT5B, OSGEP, CLCC1, GATA4, ADAMTS13, UBL4A, RNF8, KLC2, SOX2, NAP1L3, LMO3, SOD3, TEDC2,
DLL3, DOC2B, PICK1, MDN1, RPL4, DUSP3, LCAT, AGPAT2, TMEM132A, CAMTA2, TNPO2, PPIA, MTOR, ARHGEF11, DHX16, GALR2, B4GAT1, RPL27A, PAX6, UPF1, TMPRSS2, GHSR, PRKCG, GUCY2C, GNAT1,
AAAS, ARID3A, DARS2, BRME1, UNC93B1, IBA57, CDX2, RANBP3, EDC3, BACE2, TAC3, ALDH3B1, SCGB1A1, RPS27, APBB3, PUS3, MYO5C, TRABD, GLI1, ERBB2, DVL3, IL10, OSBPL11, MEX3D, TAOK2,
AP2A2, TSPAN8, EPM2A, IDUA, COL11A2, BCL2L11, QKI, SPHK2, BAZ1B, SUPT6H, NOTCH2, RDH5, UBE3B, SIN3B, VPS54, NUDT2, PRPH2, ZNF8, TATDN2, CES1, APBB1, AP3B1

Decreased expression (291):
MMP27, NME1, TCP10L, TMEM50A, KCNE4, LINC00588, CNGB3, FAM76A, PYCR1, SNRPF, ANXA2, UNC5C, GPR18, GDF15, CCDC30, FAM110B, ABI3BP, COL8A2, SCGB1D1, KLHL29, TRPC3, SLC45A2, PPFIBP1, TBC1D29P, ATG10,
ULBP1, NRIP3, ARMC9, ST8SIA3, POLR1D, PLA2G4C, SIGLEC15, AK5, SH2D3C, GRM6, MYOC, TECTA, LDLRAD4, LATS1, LOC100130331, RALGPS2, RAPGEF4, AMPD3, GRM7, VPS11, ARMCX1, CCDC198, IFNA14, SDC1, LGALS13,
CTSL, SNRPN, TRPM2, APAF1, IFNA10, CDKN2A, HADHB, FRMPD4, RUNDC3B, CROCCP3, CYSLTR2, SP4, DNAJC28, PACC1, H2AX, FAR2, IFNA4, PRKG1, RORA, ZNF345, MYH3, WDR45B, SLC22A2, ENOX1, TEX41,
SDCBP, GRM5, C1orf105, OGG1, CLCN5, SCIN, ZIC4, LGALS3, POM121L2, PYCARD, LINC00339, HECW1, ZNF257, ASCL3, RRAGB, CCNB1IP1, TMCO1, TAS2R13, CHD2, MRPL44, INCENP, S100A11, SYBU, SLC5A4, PLK2,
EMID1, GYPC, DCAF4, AGTR1, CACNB2, CSN3, NEU1, MRPL12, RSRC1, ASPSCR1, WDR70, MAGIX, FZD4, PELO, PPEF1, ASIC1, DLG2, GLB1L, HSPA9, RABL3, GRIA3, ZBTB44, NLGN1, MED4, ITGA4,
VEZT, HBS1L, PLXDC1, MYH15, MC2R, IFNA5, BTN1A1, MDH2, SP100, CUL5, AMELX, KCNS3, CFAP68, IFNA21, CNPPD1, STC2, FMO2, EIF3H, TRPC6, DDOST, P4HB, OR2B2, ACAT1, KLF2, GCLC,
HS3ST3B1, ASMTL, PLAAT2, CSRP2, FAABTP, RBPMS, CD5L, ALDOA, EGLN3, RELN, SUB1, MAN1A1, BUD31, GPR75, SPTA1, HLA-F-AS1, FOXN2, EOLA2-DT, CASQ2, SPTLC3, CNKSR2, HTR2C, EIF4A3, TMEM147, ITGA1,
ACSL6, PPT1, COX8A, RSAD2, SSR2, HHIPL2, TSPO2, EXPH5, HRK, ZNHIT1, CADM4, ATF6B, RNLS, BRD2, JHY, MRPS30, FOXI1, FBXO4, SCN7A, AMOT, SLC25A6, PEG10, PPP1R3C, PROCR, CA1,
IL37, TYMS, AZGP1, IFIT5, MSTN, SIRT7, HMGB1, KCNJ3, NBEA, SERPINB1, GP6, EVC, RACGAP1, IFI6, ARPC1A, MACROH2A1, CDK6, COX6A1, ZFP2, DIS3, S100A14, ZNF385D, CYP7B1, RERGL, ADGRV1,
NGFR, SUMO4, FN3KRP, HLA-A, RGS5, CUBN, CRCP, ARG2, TUBB6, ABCB1, ST6GALNAC2, NRIP2, XAF1, PTEN, RUNX2, MYL4, PAIP1, EDNRA, MICU1, IFITM3, RIC3, PSMB4, ISL1, PAX8, MYH8,
IFNA7, TRIM31, TNRC6B, SMIM14, GPR6, PCDH12, GAL, SHQ1, MAGED2, MID2, ATP6V1C1, SCN1A, TAF1D, LGALS1, GAGE1, ARPC1B, NEB, CD7, NOX4, BANK1, RAI2, CD33, SCN10A, CNR2, DCLK1,
ZNF280B, IFITM2, FOS, ZCWPW1, FBXL14, GSTA3, TKTL1, MLANA, MNDA, COX16, CPNE1, BTBD18, FLCN, AGMAT, TXNRD1, TRPM1
